Organism: Homo sapiens
Source: Enrichr library LINCS L1000 Chem Pert
Set type: genes differentially expressed after treatment with a drug or compound
Resource: https://clue.io/

Up-regulated or higher (77):
- BTD (biotinidase)
- ATXN2L (ataxin 2 like)
- IER3IP1 (immediate early response 3 interacting protein 1)
- ALG12 (ALG12 alpha-1,6-mannosyltransferase)
- ITCH (itchy E3 ubiquitin protein ligase)
- ITPR1 (inositol 1,4,5-trisphosphate receptor type 1)
- PPFIBP2 (PPFIB scaffold protein 2)
- NTRK2 (neurotrophic receptor tyrosine kinase 2)
- APOA1 (apolipoprotein A1)
- WSB1 (WD repeat and SOCS box containing 1)
- CCL4 (C-C motif chemokine ligand 4)
- SASH3 (SAM and SH3 domain containing 3)
- COLQ (collagen like tail subunit of asymmetric acetylcholinesterase)
- ZNF407 (zinc finger protein 407)
- CILP (cartilage intermediate layer protein)
- NRXN2 (neurexin 2)
- PREP (prolyl endopeptidase)
- HUNK (hormonally up-regulated Neu-associated kinase)
- NR3C2 (nuclear receptor subfamily 3 group C member 2)
- ATP6V0A1 (ATPase H+ transporting V0 subunit a1)
- IGFALS (insulin like growth factor binding protein acid labile subunit)
- GFI1 (growth factor independent 1 transcriptional repressor)
- IDH3A (isocitrate dehydrogenase (NAD(+)) 3 catalytic subunit alpha)
- CD40 (CD40 molecule)
- PRNP (prion protein (Kanno blood group))
- ISG20L2 (interferon stimulated exonuclease gene 20 like 2)
- KNL1 (kinetochore scaffold 1)
- RRAGA (Ras related GTP binding A)
- ERG (ETS transcription factor ERG)
- ALDH9A1 (aldehyde dehydrogenase 9 family member A1)
- IMP4 (IMP U3 small nucleolar ribonucleoprotein 4)
- GYG2 (glycogenin 2)
- LAMP2 (lysosome associated membrane protein 2)
- CDH8 (cadherin 8)
- OPRPN (opiorphin prepropeptide)
- MFNG (MFNG O-fucosylpeptide 3-beta-N-acetylglucosaminyltransferase)
- IGHM (immunoglobulin heavy constant mu)
- CLEC1B (C-type lectin domain family 1 member B)
- AFF1 (ALF transcription elongation factor 1)
- HBB (hemoglobin subunit beta)
- JUN (Jun proto-oncogene, AP-1 transcription factor subunit)
- HAX1 (HCLS1 associated protein X-1)
- PHC1 (polyhomeotic homolog 1)
- CDKL3 (cyclin dependent kinase like 3)
- BCL7C (BAF chromatin remodeling complex subunit BCL7C)
- ARHGAP22 (Rho GTPase activating protein 22)
- P2RY2 (purinergic receptor P2Y2)
- HNRNPA3 (heterogeneous nuclear ribonucleoprotein A3)
- SLC25A46 (solute carrier family 25 member 46)
- KCNH6 (potassium voltage-gated channel subfamily H member 6)
- CCL17 (C-C motif chemokine ligand 17)
- OR10J1 (olfactory receptor family 10 subfamily J member 1)
- E4F1 (E4F transcription factor 1)
- TCF12 (transcription factor 12)
- HSPA13 (heat shock protein family A (Hsp70) member 13)
- JMJD7 (jumonji domain containing 7)
- CTSE (cathepsin E)
- PATJ (PATJ crumbs cell polarity complex component)
- MOG (myelin oligodendrocyte glycoprotein)
- CDC45 (cell division cycle 45)
- PPIA (peptidylprolyl isomerase A)
- ALDH1A3 (aldehyde dehydrogenase 1 family member A3)
- ITGA4 (integrin subunit alpha 4)
- CDKN1B (cyclin dependent kinase inhibitor 1B)
- AGER (advanced glycosylation end-product specific receptor)
- TGFBR2 (transforming growth factor beta receptor 2)
- ARHGAP19 (Rho GTPase activating protein 19)
- PDE4DIP (phosphodiesterase 4D interacting protein)
- ETV2 (ETS variant transcription factor 2)
- ZKSCAN4 (zinc finger with KRAB and SCAN domains 4)
- NR3C1 (nuclear receptor subfamily 3 group C member 1)
- CEP104 (centrosomal protein 104)
- ALDOA (aldolase, fructose-bisphosphate A)
- BBIP1 (BBSome interacting protein 1)
- P2RY13 (purinergic receptor P2Y13)
- GJB3 (gap junction protein beta 3)
- DECR2 (2,4-dienoyl-CoA reductase 2)

Down-regulated or lower (121):
- RFX1 (regulatory factor X1)
- SLC30A10 (solute carrier family 30 member 10)
- ARID4B (AT-rich interaction domain 4B)
- KNOP1 (lysine rich nucleolar protein 1)
- PLSCR4 (phospholipid scramblase 4)
- CEACAM5 (CEA cell adhesion molecule 5)
- PLSCR2 (phospholipid scramblase 2)
- CCR9 (C-C motif chemokine receptor 9)
- COL6A1 (collagen type VI alpha 1 chain)
- PTK2B (protein tyrosine kinase 2 beta)
- SLC29A1 (solute carrier family 29 member 1 (Augustine blood group))
- PRKAR1A (protein kinase cAMP-dependent type I regulatory subunit alpha)
- CCDC106 (coiled-coil domain containing 106)
- IQGAP1 (IQ motif containing GTPase activating protein 1)
- ATXN7L1 (ataxin 7 like 1)
- FBN1 (fibrillin 1)
- FBXL12 (F-box and leucine rich repeat protein 12)
- NRG1 (neuregulin 1)
- AP3S2 (adaptor related protein complex 3 subunit sigma 2)
- GOLPH3L (golgi phosphoprotein 3 like)
- KIF14 (kinesin family member 14)
- SLC22A1 (solute carrier family 22 member 1)
- PLP1 (proteolipid protein 1)
- REEP4 (receptor accessory protein 4)
- TCERG1 (transcription elongation regulator 1)
- EDA2R (ectodysplasin A2 receptor)
- CYLD (CYLD lysine 63 deubiquitinase)
- CD63 (CD63 molecule)
- TMCO1 (transmembrane and coiled-coil domains 1)
- RPA1 (replication protein A1)
- LSM14A (LSM14A mRNA processing body assembly factor)
- HSPH1 (heat shock protein family H (Hsp110) member 1)
- CLDN7 (claudin 7)
- ASIC2 (acid sensing ion channel subunit 2)
- SH3BP5 (SH3 domain binding protein 5)
- ARID5B (AT-rich interaction domain 5B)
- FNBP1 (formin binding protein 1)
- RPL18 (ribosomal protein L18)
- CCL5 (C-C motif chemokine ligand 5)
- RREB1 (ras responsive element binding protein 1)
- ADM (adrenomedullin)
- NALF2 (NALCN channel auxiliary factor 2)
- EMC7 (ER membrane protein complex subunit 7)
- DUSP3 (dual specificity phosphatase 3)
- SLC38A6 (solute carrier family 38 member 6)
- BCR (BCR activator of RhoGEF and GTPase)
- ERVMER34-1 (endogenous retrovirus group MER34 member 1, envelope)
- ABCF2 (ATP binding cassette subfamily F member 2)
- RFPL2 (ret finger protein like 2)
- PLXNA1 (plexin A1)
- CALML4 (calmodulin like 4)
- KLHL21 (kelch like family member 21)
- BICD2 (BICD cargo adaptor 2)
- SLC3A2 (solute carrier family 3 member 2)
- PLS3 (plastin 3)
- DAXX (death domain associated protein)
- SPINK2 (serine peptidase inhibitor Kazal type 2)
- PTPRK (protein tyrosine phosphatase receptor type K)
- ATP2C1 (ATPase secretory pathway Ca2+ transporting 1)
- ARPP19 (cAMP regulated phosphoprotein 19)
- HDC (histidine decarboxylase)
- RGS5 (regulator of G protein signaling 5)
- COL8A1 (collagen type VIII alpha 1 chain)
- ABHD2 (abhydrolase domain containing 2, acylglycerol lipase)
- CHI3L1 (chitinase 3 like 1)
- PPP1R14B (protein phosphatase 1 regulatory inhibitor subunit 14B)
- PSMD2 (proteasome 26S subunit ubiquitin receptor, non-ATPase 2)
- HFE (homeostatic iron regulator)
- SMNDC1 (survival motor neuron domain containing 1)
- EML3 (EMAP like 3)
- PHKB (phosphorylase kinase regulatory subunit beta)
- BEND5 (BEN domain containing 5)
- DRAM1 (DNA damage regulated autophagy modulator 1)
- CAPRIN2 (caprin family member 2)
- HEG1 (heart development protein with EGF like domains 1)
- SRC (SRC proto-oncogene, non-receptor tyrosine kinase)
- AKT1 (AKT serine/threonine kinase 1)
- H4C4 (H4 clustered histone 4)
- ERC2 (ELKS/RAB6-interacting/CAST family member 2)
- SOD2 (superoxide dismutase 2)
- CDKN2D (cyclin dependent kinase inhibitor 2D)
- CACNB1 (calcium voltage-gated channel auxiliary subunit beta 1)
- DNPH1 (2'-deoxynucleoside 5'-phosphate N-hydrolase 1)
- CYTH1 (cytohesin 1)
- CYFIP2 (cytoplasmic FMR1 interacting protein 2)
- AQP1 (aquaporin 1 (Colton blood group))
- C5 (complement C5)
- ATG3 (autophagy related 3)
- PRKAR1B (protein kinase cAMP-dependent type I regulatory subunit beta)
- EED (embryonic ectoderm development)
- ACAP1 (ArfGAP with coiled-coil, ankyrin repeat and PH domains 1)
- MNAT1 (MNAT1 component of CDK activating kinase)
- NPEPL1 (aminopeptidase like 1)
- BMP3 (bone morphogenetic protein 3)
- IGHM (immunoglobulin heavy constant mu)
- SIKE1 (suppressor of IKBKE 1)
- SPAG7 (sperm associated antigen 7)
- EHD1 (EH domain containing 1)
- AMACR (alpha-methylacyl-CoA racemase)
- OXA1L (OXA1L mitochondrial inner membrane insertase)
- GNPDA1 (glucosamine-6-phosphate deaminase 1)
- DNAH6 (dynein axonemal heavy chain 6)
- ALDH3A2 (aldehyde dehydrogenase 3 family member A2)
- ZNF586 (zinc finger protein 586)
- SOX11 (SRY-box transcription factor 11)
- PKLR (pyruvate kinase L/R)
- XBP1 (X-box binding protein 1)
- ICAM3 (intercellular adhesion molecule 3)
- CUL3 (cullin 3)
- PLXNB1 (plexin B1)
- CDH11 (cadherin 11)
- SSTR3 (somatostatin receptor 3)
- HSF1 (heat shock transcription factor 1)
- CENPC (centromere protein C)
- DYNC2LI1 (dynein cytoplasmic 2 light intermediate chain 1)
- CASP3 (caspase 3)
- BHLHE40 (basic helix-loop-helix family member e40)
- CREBZF (CREB/ATF bZIP transcription factor)
- DPY19L2P2 (DPY19L2 pseudogene 2)
- JADE2 (jade family PHD finger 2)
- ERBB3 (erb-b2 receptor tyrosine kinase 3)

Gene list: CPC006 SW948 6H-16-hydroxytriptolide-0.08
